Organism: Homo sapiens
Source: Enrichr library RummaGEO DrugPerturbations 2025
Set type: genes differentially expressed after treatment with a drug or compound
Resource: https://rummageo.com/

Up-regulated or higher (767):
FAM20C, TLL1, MGAT4A, SLC26A6, GSPT2, P3H3, EPHA10, TLL2, PEG10, SLC2A8, SORT1, SRGAP2B, RSRP1, TCEA2, THSD4, MTFR1L, WDR17, ICAM5, PCSK1N, RPS20, LRPAP1, CHRDL1, FUT8, MAPRE3, PRODH,
SELENBP1, PPP1CA, UBE2Q2, GSTM3, TENT5C, CNTN4, SLC23A1, NFRKB, PLCXD2, SH3PXD2B, MAGED2, NBAS, GLDC, ABCC5, VASH1, CADM4, TANC2, HADHA, ATP10D, SPIN4, ADIRF, TEAD1, DPYSL4, IRF2BP2, KANK1,
AHI1, GNB1, DDOST, MTM1, USP11, BSDC1, CNTN5, KLF13, METAP2, LMO4, TP53INP2, ABCD4, ATP8A1, SERPINE2, TXNIP, BMP8B, LAMB1, EPAS1, NPTX2, EMC9, DYRK3, YBX2, CAMK2N1, ZNF445, TLN2,
FRMD5, ZC2HC1A, CHCHD7, GASK1B, MPZ, NLGN1, BEX5, TESK2, BIRC6, LLGL1, GPR173, PRAF2, ID4, FBLN2, NPC1, NAGK, PLXNA3, WDR11, NECTIN3, NAB1, ZNF558, GSTM2, ARMCX3, RAP1A, ABCB7,
OGT, DENND2B, MAST4, ATP2B1, NPHP4, SNAP91, ITGB4, LYRM9, MAT2A, PIM2, ADRA2C, MARCKSL1, XPR1, TP53I3, CCN3, TNFRSF10D, SLC1A4, DCBLD1, DDX1, EPHB2, HPSE, NRSN2, DNAAF9, ZNF165, CKMT1B,
PCDH10, PRKAB2, ABCD3, PHPT1, TSPAN6, APLP1, NREP, TRAPPC12, WDCP, MCRIP1, TARBP1, LOC102724428, VAMP2, CACNA2D2, LAPTM4A, RSPO4, CRTAC1, ETV5, RNF128, MAD2L2, GDPD5, GDI1, STRADA, GRB10, NXF1,
SLC8B1, UBL4A, CYFIP2, OPTN, ANO10, RCAN2, EGFL7, IFT172, SLPI, RPS12, IGFBPL1, SORBS1, GPR137C, AMY2B, CTNND2, PGM1, DHFR, LIX1L, SAMD5, ADCY1, GALNT15, ABCA7, RIMS1, HTRA1, SFTPA2,
ACAD8, WASF1, MKRN2, CAPN7, GDE1, CDH19, MGST3, STXBP5L, GDAP1, SMOC2, KCNA6, CTNNBIP1, FA2H, NOVA2, NBDY, ATP6V1C2, TRPT1, TAPT1, ID1, GJD3, LGALS3BP, EFNB2, LIFR, ENO2, GNG4,
ATP6AP2, KIDINS220, LGR4, RTN4RL1, RTN1, MPND, IL13RA1, COL4A4, GABRE, DDIT4, NLGN2, BAIAP3, KCNS3, RIMS3, NAP1L2, SLC25A24, PXMP2, NEURL1B, GPC4, OBSL1, CHLSN, PAX1, ZFP36, PLP2, STBD1,
ABCC8, CDKL5, STXBP1, CCDC74B, GNAO1, SLC22A17, SLC66A3, ENSA, TRIB2, NEFL, IRF7, SLC35D1, CEP85, RNF181, PNRC1, SUPT7L, IGFBP3, DPYSL5, PLAGL1, CLDND1, WDR47, ATP13A2, ATP2B4, ZNF185, ADGRV1,
CRIM1, LY6E, TAX1BP3, PRKD1, KCTD17, REEP1, TEX261, TRAPPC9, SCAMP5, DMBX1, TP53INP1, ABCA5, DPYSL2, CAMK1D, AIDA, ARHGEF3, TRNP1, SH3PXD2A, PHC2, SORL1, ACSL4, ZNF292, MAN1C1, LPL, TBC1D20,
MYL6, TBC1D13, DALRD3, CDON, ATRNL1, CHPT1, SGCE, DMKN, ENPP5, HMG20A, TMEM50A, RABGAP1L, GALNT10, WNT5A, GRIK5, USP45, HIPK1, YIPF4, PABPC5, INPP5B, SLC4A4, SLC2A9, ERI3, CIRBP, IDS,
PLEKHB1, TMEM38B, CCNL2, CHST2, TGIF1, TPPP, EXOC6B, MSRB2, AREG, OAT, RETSAT, MYO1D, BMAL2, SIPA1L2, NAT8, HPCAL4, PRKD2, CETN2, JAK1, SC5D, THADA, TRIM45, RBM11, VCF2, RHOB,
SRR, GOLGA6L9, IGFBP5, TMSB4X, KDM6A, ASPH, PHYH, ID3, ZNF703, TAF9B, GGCX, ZKSCAN2, LZTS3, APH1A, STIMATE, SNED1, FBXL16, VWDE, RADX, ACAA2, NAV2, CCDC120, CST3, CLTCL1, SLC1A1,
CDC20, CTC1, SMIM10L2B, TMEM242, EIF2B4, ATRN, NHS, DENND4C, DENND10, CIB2, GAGE12F, ZNF496, CKS1B, FBXO2, STMN1, AIFM2, IGSF8, RNF146, NELL2, TTLL6, AKR7A2, C3orf70, TGOLN2, SLC4A11, ZMAT1,
KDM5B, ZDBF2, TMSB10, USP9X, LTBP1, OTUD7A, SLC30A3, ZSCAN18, CITED2, STX12, GLCE, PPP1R21, LAGE3, GTF2H5, GFPT2, CCDC169-SOHLH2, RIMKLA, PBX1, SEPTIN6, NRBP2, SSR4, HADHB, PLXDC2, PDE6D, RTL5,
USP4, KCTD3, HDAC6, PLD2, TEX15, LMTK3, WDR19, PELI1, GLUL, SLFN13, ST8SIA4, PARK7, FUNDC2, ARK2C, TLE1, ZBTB18, SEMA5A, LRRN2, GNAI2, ETHE1, CHTOP, USP34, PDGFD, HEATR5B, PGAP1,
PSMB4, RAB30, RBM23, MAGT1, NRP1, PRKAR2B, KHK, FTL, RET, EGLN3, UBR4, PNMA3, TMCC2, SSBP3, NSFL1C, HAP1, LYNX1, TMEM132A, TOR1B, ITPR1, MKNK1, ZNF250, VAMP7, STRN, TGFBR3,
COL5A1, PSME1, H3-3B, TIMP3, BCORL1, CD99L2, ANP32E, KCNC3, PKNOX2, OPLAH, CACFD1, RTL8C, PRAC1, KDR, ELF3, MAP1LC3B, PLAAT3, FIG4, PIGZ, STXBP5, DNAAF3, CALM1, PLAAT1, SIRAL1, NENF,
ACYP2, VHL, EPB41L2, NBPF10, CTNNB1, DTX3, PLEKHD1, CYP2C9, SLC4A8, EFNB1, EDEM1, ZNF81, ZDHHC18, ERO1B, RECK, EIF4A2, DNAJC6, ZNG1E, SAGE1, DENND1B, NLGN4X, HEXIM1, LYST, CGGBP1, TBC1D5,
ITPRID2, UROS, TENT5A, PHLDB2, CDKN2D, FBXO44, FUCA1, SLC44A1, IQGAP3, PDIA6, LRATD1, DMXL2, MATCAP2, SERPINI1, BEX2, STK26, BMP8A, RFX3, IAH1, PDZD4, RNF103, NPTXR, EPG5, SMARCA1, INTS6L,
LGALS8, PKIA, NBPF1, PLCG2, INKA2, FYN, WNK3, LONRF2, GPC3, BROX, EBF2, INPP4A, ZNF778, FBXO38, LAPTM4B, PIAS3, UBB, NECAP2, SERPINH1, PNRC2, ARMCX4, CRY2, SERTAD1, NCEH1, MAPKAPK2,
ST3GAL3, TUBB4A, ADARB2, VAV3, VTA1, SEMA6A, PHF10, ZNF596, RALGAPA2, MATN2, CORO1A, SPAG9, SEC61G, PPP3CB, RGL3, AMPH, NUDT19, NXN, TUBB3, KCNG1, TPBG, FOXI3, FLNA, NDUFA1, NFASC,
ANTXR1, ADAM15, PCK2, DHRS1, ZNF629, KIF16B, LTA4H, ARSK, ITGA1, HDAC1, MTHFR, CLIP2, TNIK, SIRT2, C12orf75, ARHGAP4, CKMT1A, DPY19L1, TMEM106B, KHNYN, CTSH, BBLN, CCN2, IER5, PLS1,
TMEM59L, SPTAN1, IL17RD, CNST, IFT80, NEK9, ARHGAP29, BMERB1, FAM89B, UBTD2, MAP3K7, EEFSEC, BAMBI, ARHGEF17, AHNAK2, CLIC4, EFR3B, NFKBIZ, FAM135B, CZIB, CDAN1, PDE7A, ATP1B1, RMND5A, PCYOX1,
SEPTIN3, SMARCD3, EFNA1, MYCBP2, SYT17, LRRN1, MAP3K21, ZYG11B, LIN7A, RNASEH2C, ZC3H12B, FZD9, TLCD4, SLC35A5, MED12L, ENTREP2, LMNB2, CCDC69, SNX10, CYP26B1, SALL2, RPIA, SNAPIN, TUBG2, TWSG1,
SAMHD1, CGRRF1, ARNT2, NBEA, TNKS, TSG101, ABI2, GPR153, BTG1, MCUB, ZNF117, EAF1, SELENON, ALDH2, NDST2, TUBA1A, SCPEP1, FAM110B, PRDX1, APBB1, NRBP1, PLGLB1, ZC4H2, LEPROT, TMOD2,
SNX17, LRP6, NUDT11, RNF123, OCRL, ERMAP, THNSL2, MCL1, ADGRB2, UBE2D4, KCNQ1, CSRNP1, PCDH11X, LRRC61, HMGN2, SQSTM1, PEX19, ELOVL4, CYRIA, SLFN5, GPR137B, TENM2, ID2, ADCY8, TMSB15C,
MTURN, BSN, COLEC11, RALGPS1, LDLRAD4, SPDYE2, TBX20, RAB39B, STAC, HS6ST2, GLB1, TRPC1, P4HA2, PREPL, PADI2, WLS, NCAM1, HACE1, TTC21A, TSPAN7, LDOC1, RIC3, SESN3, GSTT2B, UNC5B,
DSTYK, PIK3R3, OGDHL, SLC36A1, ALDH7A1, RPL15, MRGPRF, CTSV, UBE2A, MAGEA10, PLEKHF1, GNPTAB, ACOT4, ASAP2, CYTH3, ZSWIM5, SUSD6, KIF27, ATRAID, MLXIPL, PDHB, PLPPR1, GLCCI1, SDC2, MCC,
LHX4, DELE1, SUSD4, COLEC12, GM2A, WDR6, SFRP1, OTUD3, SIRT1, ULK2, MOB3C, POU3F2, COPG2, SGCB, RIMS4, FBXO42, HP1BP3

Down-regulated or lower (609):
AADAT, ABCC4, ABHD2, ACACA, ACKR3, ACOT2, ACP2, ACP3, ACSL3, ACTR3, ADAM2, ADAM9, ADAMTS1, ADAMTS20, ADGRE5, ADGRG6, AGO2, AHNAK, AK4, AKAP11, AKAP8, ALDH1A3, ALDH1B1, ALDH6A1, ALKBH3,
ALOX15, ALPK3, AMACR, ANAPC7, ANLN, APMAP, APOL2, ARF1, ARFGAP3, ARFGEF3, ARHGAP10, ARHGAP6, ARHGEF26, ARHGEF37, ASAH1, ATG13, ATIC, ATP5PF, B4GALT1, BAG1, BCCIP, BCL2L13, BDH1, BLOC1S6, BLTP3A,
BMPR1B, BRCA1, BRI3BP, BRWD1, C2CD2, C6orf132, CAB39L, CADM1, CALD1, CAMKK2, CANT1, CBR1, CC2D2A, CCDC141, CCDC47, CCDC6, CCND1, CCNF, CCNH, CD320, CDK19, CDK2, CDK2AP1, CENPN, CERS4,
CFAP97, CFHR3, CFLAR, CHAMP1, CHCHD4, CHD7, CHDH, CHFR, CILK1, CLCN3, CLCN4, CLDN12, CMAS, COA4, COASY, COL3A1, COLGALT1, CREB3L4, CRISP3, CRYBG1, CS, CSNK2B, CSTB, CTSO, CUL4A,
CUL4B, CYB5D1, DARS1, DBNDD1, DCAF6, DDX39A, DDX3Y, DDX55, DEPDC1, DESI2, DGKH, DHCR24, DHFR, DHRS7, DIAPH3, DIP2A, DNAAF5, DNAJA2, DNAJA3, DNASE2B, DOHH, DPH5, DSC3, DSG2, DTX3L,
DUSP16, DUSP3, EARS2, ECI2, EEF2K, EFNA5, EIF1AY, EIF4E, EIF5AL1, ELK4, ELL2, ELOVL7, ENTR1, EPB41L4B, EPHA3, EPHA6, EPSTI1, ERBB3, ERGIC1, ESCO1, EXOSC6, FAH, FAHD1, FAM120A, FAM13A,
FAM162A, FAM216A, FARSA, FAT1, FBL, FBXL17, FECH, FEN1, FERMT1, FGD4, FGFR3, FKBP11, FKBP4, FNDC3A, FNIP2, FRY, FSBP, FSTL1, G3BP2, GAGE13, GALNT15, GART, GATD3, GCNT1, GCNT2,
GGCT, GHR, GNPDA1, GOLGA3, GOT2, GPC6, GPD2, GPNMB, GPRIN2, GPS1, GREB1, GRHL2, GSR, GSTCD, GTF3C6, GTPBP4, GUCD1, GUCY1A1, GUCY1B1, H1-2, H2AC6, H2BC11, H2BC12, H2BC4, H3C7,
H4C15, HCN2, HDGF, HERC3, HIPK3, HIVEP1, HMMR, HNRNPA1, HNRNPM, HOOK2, HOXC6, IARS1, IDH1, IFIH1, IFRD2, IGF1R, IL36RN, IL6R, ILF3, IMPDH1, IPO11, IPO5, ISYNA1, ITPKB, IVD,
JPT2, KARS1, KBTBD11, KCNMA1, KCNN2, KCTD5, KHDRBS1, KIF21A, KIF22, KIFC1, KLHL42, KNSTRN, KPNB1, LARGE2, LARS2, LDHB, LETM1, LIG4, LIMS1, LONP2, LONRF1, LPAR2, LPCAT3, LRATD2, LRBA,
LRFN1, LRIG1, LRP12, LRRC59, LRSAM1, LSM12, LSM14A, LSM4, MACROH2A1, MAF, MAK16, MALL, MALT1, MAOA, MAPK13, MAPK6, MAPK8IP2, MARVELD1, MATR3, MAZ, MBNL1, MBNL2, MCCC2, MCM3, MCM5,
METTL8, MGLL, MGST2, MIDEAS, MINDY1, MIURF, MMAB, MMACHC, MMP1, MMP16, MOCOS, MPHOSPH9, MPV17L, MRPL15, MRPL30, MRPL32, MRPL39, MRPL44, MRPL58, MRPS18B, MRPS27, MRPS35, MTCH1, MTDH, MTERF4,
MTHFD1L, MTHFSD, MTMR2, MTRFR, MUSK, MYADM, MYCBP2, MYD88, MYH13, MYO19, MYO1B, MYO5C, MYO6, NAALADL2, NAV3, NBEAL1, NCKAP5, NCR3LG1, NDST1, NEDD4L, NELFCD, NETO1, NETO2, NFIB, NFKB1,
NIFK, NIPAL2, NIPSNAP1, NKX3-1, NLRP2, NOC4L, NOCT, NOP16, NPIPB13, NPNT, NR2F6, NRIP1, NRIP3, NSMAF, NSMCE1, NSUN2, NUP188, NUP62, NUP93, NVL, OAS3, ORC5, OSBPL2, OSBPL8, OTULINL,
PAK1IP1, PCDHB16, PCID2, PDCD4, PDE10A, PDLIM5, PDP2, PDS5A, PDXDC1, PEG3, PEX10, PEX26, PGAM5, PHF14, PHF3, PIK3CB, PIK3R1, PITPNB, PKP1, PLA2G12A, PLA2G4F, PLCB4, PLK2, PLPP1, PLPP6,
PMEPA1, PNPO, PNPT1, POLH, POLR3E, PPFIA2, PPFIBP1, PPFIBP2, PPIF, PPM1H, PPM1K, PPP1R14C, PPP3CA, PRDM15, PRKAR2A, PRKDC, PRMT6, PROB1, PRPF19, PSD3, PSEN1, PSMD7, PSME3IP1, PTBP1, PTDSS1,
PTPN11, PTPRM, PVR, PXDN, RAB21, RAB3B, RAB3D, RANBP1, RANGAP1, RAP1GAP2, RAPGEF3, RASSF3, RBBP8, RBM47, RBMXL1, RCAN1, RCC1L, RCN1, RDH11, RGS2, RHNO1, RHOU, RNF10, RNF214, RPF2,
RPL14, RPL39L, RPL5, RPL6, RPL7L1, RPS4Y1, RPS6KB2, RPS6KC1, RRP1B, RRP7A, RTCA, SACK1F, SACS, SAMD9, SASH1, SBNO2, SCARB1, SCARB2, SCNN1A, SEC14L3, SEC24D, SEC61A1, SEL1L3, SEMA4A, SEPTIN11,
SERBP1, SERPINA3, SERPINB6, SETD7, SF3B3, SFXN2, SH2D4A, SHLD2, SHROOM3, SLAIN1, SLC10A7, SLC11A2, SLC19A1, SLC25A43, SLC25A45, SLC2A12, SLC35B2, SLC35F2, SLC35F5, SLC38A1, SLC39A6, SLC39A7, SLC39A8, SLC43A1, SLC44A2,
SLC44A4, SLC45A3, SLC7A2, SLC9A2, SMAD6, SMARCC1, SMCHD1, SMCO4, SNRPA1, SNRPF, SNUPN, SORBS2, SORD, SPATS2, SPDEF, SPRYD4, SRC, SRPK1, STAP2, STEAP2, STK39, SWAP70, TALDO1, TANC1, TBC1D1,
TBC1D30, TBC1D4, TBK1, TBL1XR1, TBL1Y, TCF7L2, TENM1, TFPI, TGIF2, THBS1, THRB, THUMPD1, TIMCC, TIMM21, TIMM50, TLK1, TM4SF18, TM9SF2, TMBIM1, TMEFF2, TMEM109, TMEM184C, TMEM192, TMEM87B, TMPO,
TMT1A, TMTC4, TMX2, TNFAIP8, TNFRSF10A, TNPO2, TNRC6A, TNRC6B, TNS2, TOMM40, TOX4, TPD52L1, TRIM14, TRIM27, TRIM38, TRIM68, TRIP12, TRPM2, TRPM4, TRUB2, TSPYL1, TSR1, TTC39A, TXN2, TXNDC15,
TXNL1, TYRO3, UAP1, UBE2G2, UBE2M, UBE2Z, UBE3B, UFC1, UFM1, UQCRC2, URB1, URI1, USP21, USP30, USP32, VARS1, VCY1B, VDAC1, VMP1, VPS33A, VPS35, VPS35L, VPS52, WSB2, WWP2,
XPO6, YWHAG, ZBTB1, ZBTB10, ZBTB16, ZC3H7A, ZC3HAV1, ZCCHC2, ZDHHC5, ZFAND3, ZFHX3, ZFY, ZFYVE21, ZG16B, ZNF146, ZNF229, ZNF254, ZNF274, ZNF300, ZNF43, ZNF511, ZNF532, ZNF544, ZNF585B, ZNF587B,
ZNF608, ZNF66, ZNF677, ZNF793, ZNF813, ZNF85, ZNF883, ZNF91, ZNF99

Set: GSE147876,GSE147877 2 V 6 ENZALUTAMIDE HUMAN
Study: GSE147876, GSE147877
